# Screen Isoginkgetin Blocks Elongation GSE86857 15

Organism: Homo sapiens
Source: Enrichr library RNAseq Automatic GEO Signatures Human
Set type: genes differentially expressed between conditions of a GEO RNA-seq study

Up-regulated or higher (249):
FTH1 XRCC5 LDHB LPL FSTL1 TMSB10 BCLAF1 MYH10 TMSB4X PTMA CCPG1 MCAM MYL6 FBLN1 APP THBS1 NUCLEOLIN MAPK6 KIF5B ERBIN CYP51A1 VCP PSAT1 LRRC59 RND3
HSPD1 SETX NPR3 RPL9P8 GARS1 NARS1 SPTBN1 SEL1L NUCKS1 HYOU1 THRAP3 CAPN2 HSPA5 HERPUD1 ARF1 P4HB FBN1 MTDH CTNNA1 IL6ST SARS1 YARS1 ANXA5 SLC38A1 CAPZB
CALD1 IARS1 LEO1 FLNC IGFBP7 RPS6 KDELR2 CANX GALNT1 ZFR PPP1CB ENAH BAZ1B SF3B1 TRIM16 ANKRD11 GOPC OXA1L TPM1 CAV1 COL4A2 GOLPH3 CAST CENPF SERPINE1
MTHFD2 EZR LAMA4 SSRP1 PDIA3 CSRP1 ZNF664 ITGB1 HLA-C HDLBP STC2 TES STOM CNBP CLIC4 TCP1 CFL1 AKAP12 PXDN MYO10 LRRFIP1 TPI1 SPDL1 PALLD PRUNE2
SERPINE2 MYH9 XRCC6 DNAJB11 NR3C1 TGFBI ARPC2 PPP1R15A DPYSL3 PALM2AKAP2 RPL11 ACTN1 ARCN1 TIMP2 YME1L1 OTULIN YBX1 YWHAG UBC HLA-B DSG2 SLC7A11 EIF5B TARS1 FN1
FGF2 WDR1 CERS6 CTNNB1 PDIA4 LIMCH1 PSIP1 CCN2 RHOA RSL24D1 SPINK6 RAPH1 DAP EIF4H PLS3 PLOD2 SYNE1 PPM1G CDKN2B NPM1 OS9 BASP1 ZBTB38 SERBP1 MYL12B
TMOD3 ANXA1 TLN1 SEMA3C RSL1D1 AL109923.1 ASNS LAMB1 AMIGO2 IDH1 TPM3 TJP1 KRT17 SLC6A6 ROBO1 RPL26 ALCAM EDEM1 GDI2 COL5A1 IQGAP1 ZNF397 LMAN1 SLFN5 CRELD2
PPIB EBNA1BP2 HMGB1 CSDE1 SDC2 TAGLN2 PRDX1 TASOR2 CYCS FAM107B DSTN VIM COL3A1 IDI1 ZFP91 CD44 TMA7 SMC2 NFE2L1 LMNA MSN ST13 NIBAN1 CALR WNT5A
CDC42EP3 ACTN4 MYL9 HSP90B1 TPM2 GOLGA4 ACLY A2M TPM4 MORF4L2 CAP1 YWHAZ FNDC3B UGDH CCT5 NIPBL PTP4A2 PIEZO2 RAI14 HIF1A MAP1B EIF3C EID1 XBP1 MYL12A
USP1 FAT1 BTF3 YWHAQ EPRS1 DDX21 CREB3L2 ITGAV MRFAP1 EIF5A UBB MANF NOLC1 DNAJC3 SCRN1 FLNA HSPA9 EEF1G SURF4 SRP14 TAX1BP1 UQCRH CDH2 IRAK1

Down-regulated or lower (250):
VRK3, RGS16, EIF4A1, SCAMP4, PSMD10P1, LTO1, C4orf36, AC010970.2, CTB-60B18.10, RFC4, H3C8, RPS13, CHST12, ADAMTS1, POLR2J3, TTI2, NSMF, SRSF5, CDH10, AP004289.1, DGCR8, ZNF8, SBK1, KLHL21, ANKRD13D,
WDPCP, CFAP54, ADCY9, RACK1, BEST1, ID3, RPL32, RPL27A, RHOF, CDC5L, ZMYM2, SULT1A1, STK11, ATXN3, FANCA, PCNX3, LCMT2, RPS8, TEX2, DKK1, TICRR, DNASE1, WFIKKN1, TMEM107, WEE1,
CUL9, FSD2, GATA2, TPCN1, ZNF333, GRAMD4P3, DALRD3, CTC1, AFG3L1P, C19orf48P, POLH, RANBP1, SLC12A3, RP11-488L18.4, RPL17, TRMT5, SPPL2B, STAG3L2, SNHG32, DAG1, KLRC4-KLRK1, DKC1, MST1R, SYT14, FOXF2,
ANK3, ESRP2, MT-ND5, PRSS12, RPS20, SIAE, EIF1AXP1, GPRC5A, FGF23, POLR2H, AJM1, KDM2B, MOV10, SLITRK5, ANGEL1, SPMIP8, PRCP, RAD51D, WASH6P, NOP53, TPRG1, ARRDC1, DBP, ZFP36L2, RP11-47I22.4,
TAF1D, RPL22L1, ZC3H12A, LRRC37A, H2AC11, MMS19, ZNF432, ALS2CL, DDX39B, HSPA8, TSPAN14, SFT2D3, RABGGTB, CPNE7, NKTR, TSPAN31, H4C16, SLC27A5, SCUBE3, GNL3, LRRC37A4P, ZBTB45P2, RPS2, H4C5, C4BPB,
KAT7, HSPA1A, TPT1, TFAP2A, AP000304.12, MICA, H3C15, TRAF4, RPL3, RPL13A, TEKTIP1, CPA4, MT-ND3, SLC7A6, CELSR2, TBX3, RPL4, GLRX5, RPL23A, MTCO2P12, VMP1, RPL7A, CHD7, DNAJB12, CRIP1,
RPL12P16, RBMX, ADPGK, TNPO2, ATP13A1, CLK3, JAM3, ARID3A, NCALD, SNHG33, RPL23, TMEM42, RPS11, ADM, CSAD, H2AC10P, GUCY2EP, ADAM8, SLCO4A1, FASTKD4, ASPSCR1, TAPBP, BNIP3P25, SPIRE2, MRPS25,
SDHAP1, RPLP2, TMEM214, PPM1N, ZNF638, TENT4A, TMC5, KDM6A, ZNG1E, LRRK1, PDLIM2, CSKMT, EIF4A2, MYPN, WDR6, RPL5, PRRG3, RPL21, CARD9, NUTM2HP, ZNF347, PTCH2, SLC35G6, POM121C, H3C14,
NOP56, PRDX3P2, H4C2, SMUG1, SGK1, GAREM2, BMP5, KCNAB2, MT-ND6, RPL10, KRTCAP2, TGFBR3, TM4SF1, SETD6, RPL18A, MTND1P23, SHISA9, B3GNT7, SUZ12P1, LMTK1, SSBP2, KLF15, PRDM15, TMEM138, CCDC169,
RP11-10O17.1, RP11-864I4.1, PFAS, AHSA2P, SACK1A, GTPBP3, RPSA, SH3GLB2, MAP1LC3B, NPM1P14, RPS18, COX7C, B3GALT4, PHB2, CCNL1, NAV3, SLC25A29, HINT3, AUP1, WASH5P, CDK2, RPL13, USP8, RUSC1, RPS3A

Study: GSE86857
